# NOL6

Organism: Homo sapiens
Source: CM4AI KOLF21J CRISPRi Gene Perturbation Atlas, Harmonizome

Up-regulated genes (141):
ABCE1, ABCG1, ABHD8, ACOXL, ACSS3, AGBL3, APOBEC3F, ARSI, ASH1L, ATG14, ATP6AP1, ATP6V0D1, B3GNT9, BRSK2, BTG2, C2CD4D, CCDC148, CD74, CDC27, CHSY3, CISD3, CMTR1, CMYA5, CNBP, CNTNAP3B,
COL1A2, COQ6, CPS1, CROT, CYP2U1, DAB1, DCAF5, DEF8, DKK3, DKKL1, DNAJC8, DNASE2, DYNC2H1, ECSIT, EFNA2, EHD3, EIF3C, ENPP2, FOXN2, FST, FTCD, GABRG3, GAL3ST1, GALNT6, GARIN2,
GGA1, GLDC, GON7, GPM6A, GSK3B, GTF2F2, GUCA1A, GZF1, H2AC7, H3C4, H4C3, HLA-DPB1, HOOK3, HPCAL1, ILK, ITFG1, KCTD13, KCTD14, LBHD1, LCA5, LRRC37A2, LYPD3, MAP4K2, MED7, MLH3,
MORN2, MORN4, MPP1, MSTO1, NDRG2, NQO2, NR1D1, NR1H3, NTPCR, NXF1, PABIR3, PASK, PFKFB2, PHF10, PHYHIP, PIDD1, PIERCE1, PLCB3, PLCD1, POMZP3, PRDM2, RANBP3L, RASL11B, RBBP7, RBM45,
RECQL5, RFC2, RFC4, RHBDL1, RTN4RL2, SELENOV, SETDB2, SGSM2, SLC35G1, SLC39A10, SLC4A10, SLCO5A1, SNX29, ST6GALNAC4, STX12, SYAP1, SYT13, TEF, TEX261, THNSL2, TLR3, TMEM132A, TMEM18, TMUB1, TRIB1,
TSGA10, UQCC3, USP51, WDR72, XAB2, YES1, ZDHHC24, ZNF157, ZNF276, ZNF410, ZNF442, ZNF576, ZNF582, ZNF692, ZNF74, ZNF850
